Organism: Homo sapiens
Source: Enrichr library LINCS L1000 Chem Pert
Set type: genes differentially expressed after treatment with a drug or compound
Resource: https://clue.io/

Up-regulated or higher (102):
EID1, RRN3, ZKSCAN4, ACSL5, ASCL1, KIF22, NR0B1, ADRA1A, ZP2, NOS2, ETF1, UTP14A, HFE, GABRP, ZNF93, HSPG2, PRDM5, TOX4, ZNF84, DDX28, WNT7A, EIF3M, CTRB2, AGER, RPA1,
ZNHIT1, DNPH1, VIPAS39, SNRPD3, NR0B2, REEP4, ADRB3, HUNK, BZW1, NRXN2, IL16, TLE4, APOOL, PRPF18, BCKDHB, CHMP1B, WASHC3, PCLAF, SMYD3, ASS1, CIB2, PHC1, OLFML2B, ZZEF1, APOA1,
SYNRG, IDS, EN1, DLEC1, IGHM, KLK13, ZNRF4, LAMB4, HUS1, CYP2E1, EZR, AHCYL2, DYRK1B, CCND2, CUL3, LINC00472, ZPBP, LDAH, IER3IP1, ARHGAP33, HTR5A, EHBP1, ERAL1, PVR, IQCC,
TBC1D1, FGFR3, ZRSR2, CEP72, CLDN7, KLHL9, IFT81, CD44, NR2E3, GUF1, NR4A3, APOE, ZNF839, TG, PVALB, LIMCH1, JUN, ITGB4, ARHGAP35, IGF2R, HNRNPA3, POLR1HASP, IGFALS, ZNF493, ZNF10,
NR3C1, KIFC3

Down-regulated or lower (156):
AASS, ABCA1, ABCC6, ABLIM1, ACAA1, ADAM11, ADH5, AGL, AICDA, AKIRIN2-AS1, AKR1A1, AKT3, ALOX12, AMACR, AMDHD2, ANGPTL2, ANKRD27, APBB2, APOBEC3G, ARHGAP25, ARHGAP26, ARHGAP28, ARID3B, ARID5B, ARPC2,
ARSD, ASB1, ASPN, ATF4, ATG12, AUH, AUP1, BABAM2, BAP1, BHLHE40, BIN1, BIN3-IT1, BLK, BNIP3L, BRF2, BSPRY, C1orf35, C3, CALM1, CAMK1G, CCDC30, CCDC40, CCHCR1, CCN2, CCNL1,
CD8B, CEP135, CEP85, CHI3L1, CHIC2, CLEC16A, COPS7A, CORO1A, CPN2, CRB1, CREB1, CRISP1, CSF3, CTRL, CUL4B, CYLD, CYP4A11, DARS1, DCAF8, DDX43, DEGS1, DENND1C, DEPDC5, DMAC2L, DNAI2,
DNAJA3, DNAJC16, DOC2B, DSG2, EDNRB, EED, EGFR, ELAC1, EML3, EPHA3, ERGIC3, EXO5, FASN, FAT1, FBXO38, FDFT1, FFAR2, FGF21, FLOT1, FOXC2, FOXG1, FPR3, FZD8, GHITM, GNAS,
GNAT1, GOLPH3L, GRB10, HDGFL3, HEG1, HEMK1, HIKESHI, HOXA2, HROB, ICAM1, IGSF9B, JADE2, JMJD6, KHDC4, KIF14, KIF5C, KLHL21, LIPA, LYRM1, MAP2K5, MAPKAPK2, MELK, MNAT1, MYO10, NNT,
NOSIP, NPR1, NUS1P3, PHKG2, PLEKHH3, POLD4, PPP1R17, PPP2R5B, PSMD9, PTK2B, PTPN21, RAC2, RECK, RHOV, RPN1, SFN, SH3BP5, SKIC2, SLC19A4P, SLC22A1, SLC25A14, SMIM8, SORBS3, SPAG7, STAT3,
STAT5B, TMEM97, TWF2, USP6NL, WASHC5, ZNF586

Gene set: CPC014 HA1E 6H-hy-10518-10.0
